Organism: Homo sapiens
Source: Harmonizome dataset LINCS L1000 CMAP Signatures of Differentially Expressed Genes for Small Molecules
Set type: small molecule perturbation
Association: gene-small molecule associations by differential expression of gene following small molecule perturbation
Measurement: gene expression by L1000 assay

Increased expression (222):
CCL20, GPX3, FAM171A1, ZNF331, H2BC12, MSLN, HLA-DPA1, MCOLN1, IFITM1, CCL8, ADIPOQ, SPEN, SLC39A4, FLRT2, FMO1, SFRP4, NR4A1, TSPAN7, ADH1B, MDFIC, EGR3, TCTN1, CLIC2, ATF3, AKR1B10,
MBP, PLLP, ADIRF, CILP, SELENOP, GDF15, H2BC12L, SIDT2, FOSB, AQP1, DKK1, SLC37A4, RARRES2, ESRP1, PRR7, FGFR3, SERPINE2, EPB41L4B, SH3YL1, C3, HOXD1, ANKRD10, COL11A1, PRSS2, TPD52,
CD4, PRSS21, FABP4, TRIB2, PLA2G2A, FKBP14, ARL4C, PRKCI, IL1B, TRBC1, CXCL10, DUSP6, FBLN1, SEPTIN6, IL7R, MRPS16, TRAPPC6A, CYCS, RHOBTB3, SOD2, ISYNA1, CD44, PDP1, WT1, SNX10,
CD46, GUCY1A1, 1060P11.3, TFPI2, H2BC5, ADGRG2, AK4, CNPY3, IDS, VTCN1, NR4A2, SERPINF1, FOSL1, LAMP1, RBP4, COASY, GFUS, H2AC6, LAMP3, SLC6A8, C2CD2, NMU, CADM1, CLDN1, HOOK2,
ZNF451, TMEM158, CCND1, HOXA5, IER3, PRKACB, GPI, ID1, PRKCQ, BIK, MT1F, EXPH5, ME1, CST1, TPP1, PLPPR4, PDXK, CPVL, AQP9, XIST, SERPINA5, SLC16A3, ADAMTS1, H2BC6, PRKCB,
TPSAB1, MAPT, UGT2B28, PTGDS, TYROBP, TTC3, F2RL1, NR4A3, TUSC3, SCG5, CST3, IL1A, ACKR3, CFD, H2BC8, CRABP1, KNG1, NYNRIN, MX2, LOX, PAK6, BLNK, MFAP5, FOLR1, SELL,
ASPN, EIF5A, EPHX1, ALDH6A1, EVI2A, LRRC15, UGT8, H2BC9, PTGS1, CLDN10, CLEC2B, CTTN, TGFB1, MAN1A1, EFEMP1, FYB1, CD84, GNAI1, ITM2C, TIMP3, GALNT6, DSE, ALDH5A1, PPIF, CELSR2,
VAV3, DPT, TSPAN13, LRRC59, TPSB2, ASS1, RPL31, F11R, GPM6A, CPE, ATRX, RAB38, ANKRD36B, SPON1, LTF, GPNMB, ALDH1A3, GNG10, CHST15, NSMF, TMED2, DYNLT3, TFAP2B, CXCL8, PARP8,
SIRPA, F13A1, PDE2A, SOX17, APOM, KIF5C, C5AR1, SLC1A1, SPINT1, TBC1D9, ST6GALNAC2, EGR1, ERBB4, C7, HSPA6, SYNGR2, LGMN, SCNN1A, SYNE2, ZFPM2, ADD3, H1-2

Decreased expression (142):
ACP3, ADGRL2, ADI1, ARHGEF2, ASNS, ATF1, ATF5, ATP1B1, AURKA, AZGP1, BAMBI, BLMH, BMERB1, BTG1, CBR3, CCL19, CCNA2, CCNG2, CCR7, CD24, CD55, CDC20, CDK14, CELF2, CEP15,
CHMP4A, CLTA, COL14A1, COXFA4, CSE1L, CYTH1, DCN, DDIT4, DDX10, DDX39A, DDX3Y, DEPTOR, DNAJA1, DNAJB1, DUSP14, ENPP2, ENSA, FABP7, FDFT1, GABPB1, GABRP, GAS1, GJA1, GLO1, GLOD4,
GRB10, GTPBP8, H2AZ1, HBB, HLA-DQA1, HMBOX1, HMGCS1, HSPA5, HSPA8, HSPH1, ID4, IDI1, IGFBP4, IGSF3, ITPR1, JUN, JUP, KDM3A, KEAP1, KLHL9, KRT14, KRT15, KRT6B, LANCL2, LASP1,
LBR, LDLR, LRP4, MAPK6, MARCKSL1, MCAM, MGP, MID1, MKNK2, MMP9, MTSS1, MYBPC1, MYO10, NAT1, NEFL, NES, NFIB, NR2F2, PCM1, PCNA, PDLIM5, PFDN4, PFKP, PLAAT3, PLK1,
POP4, POSTN, POU2AF1, PPP1R3C, PSD3, PSMB8, PSMD11, PSMG1, PTN, PWP1, RASA1, RFC2, RGS1, RIN2, RPS4Y1, SDC2, SLC19A2, SNAP25, SPON2, SRSF1, TCF4, TCIM, TCN1, TGFBR3, THSD7A,
TMSB15A, TNC, TPM1, TPM4, TSPYL5, TUBA4A, TXLNA, UBE2C, UBE2S, USP22, VEGFA, WNT5A, WSB1, ZBTB18, ZDHHC6, ZIC1, ZNF302

Gene list: BRD-K79090631_CGP-60474_HS578T_24_h_0.04_um
